Gene set: Norepinephrine (hydrochloride)_NCI-H2122
Species: Homo sapiens
Database: Harmonizome dataset Tahoe Therapeutics Tahoe 100M Perturbation Atlas
Description: Norepinephrine (hydrochloride) perturbation in NCI-H2122 cell line (Tahoe Therapeutics)
Set type: drug perturbation
Association: gene-drug perturbation associations by differential expression of gene following drug perturbation
Measurement: gene expression by RNA-seq

Increased expression (100):
- MYO1E (myosin IE)
- LMO7 (LIM domain 7)
- SAMD4A (sterile alpha motif domain containing 4A)
- DSCAM (DS cell adhesion molecule)
- BACE2 (beta-secretase 2)
- AKAP12 (A-kinase anchoring protein 12)
- LAMB3 (laminin subunit beta 3)
- EXT1 (exostosin glycosyltransferase 1)
- CEMIP (cell migration inducing hyaluronidase 1)
- ITGA2 (integrin subunit alpha 2)
- KYNU (kynureninase)
- VIM (vimentin)
- RIGI (RNA sensor RIG-I)
- COL6A3 (collagen type VI alpha 3 chain)
- TXNRD1 (thioredoxin reductase 1)
- TRIO (trio Rho guanine nucleotide exchange factor)
- GRB10 (growth factor receptor bound protein 10)
- DOCK5 (dedicator of cytokinesis 5)
- CTNNA1 (catenin alpha 1)
- GPRC5A (G protein-coupled receptor class C group 5 member A)
- HMGA2 (high mobility group AT-hook 2)
- MAP4K4 (mitogen-activated protein kinase kinase kinase kinase 4)
- FN1 (fibronectin 1)
- PHLDB2 (pleckstrin homology like domain family B member 2)
- HSP90AB1 (heat shock protein 90 alpha family class B member 1)
- MPRIP (myosin phosphatase Rho interacting protein)
- AHNAK (AHNAK nucleoprotein)
- PCBP2 (poly(rC) binding protein 2)
- MT2A (metallothionein 2A)
- AGAP1 (ArfGAP with GTPase domain, ankyrin repeat and PH domain 1)
- TJP1 (tight junction protein 1)
- BRIP1 (BRCA1 interacting DNA helicase 1)
- LAMC2 (laminin subunit gamma 2)
- NCOR2 (nuclear receptor corepressor 2)
- HNRNPA2B1 (heterogeneous nuclear ribonucleoprotein A2/B1)
- TPT1 (tumor protein, translationally-controlled 1)
- GALNT2 (polypeptide N-acetylgalactosaminyltransferase 2)
- RICTOR (RPTOR independent companion of MTOR complex 2)
- NALF1 (NALCN channel auxiliary factor 1)
- BIRC6 (baculoviral IAP repeat containing 6)
- RABGEF1 (RAB guanine nucleotide exchange factor 1)
- HLA-B (major histocompatibility complex, class I, B)
- ITPRID2 (ITPR interacting domain containing 2)
- ASPH (aspartate beta-hydroxylase)
- MED13L (mediator complex subunit 13L)
- BZW1 (basic leucine zipper and W2 domains 1)
- EFNA5 (ephrin A5)
- SMAD3 (SMAD family member 3)
- FGD6 (FYVE, RhoGEF and PH domain containing 6)
- PPARD (peroxisome proliferator activated receptor delta)
- RUNX1 (RUNX family transcription factor 1)
- SPTBN1 (spectrin beta, non-erythrocytic 1)
- DTNA (dystrobrevin alpha)
- STC1 (stanniocalcin 1)
- PLEC (plectin)
- SMURF1 (SMAD specific E3 ubiquitin protein ligase 1)
- MYO5B (myosin VB)
- LIMCH1 (LIM and calponin homology domains 1)
- PATJ (PATJ crumbs cell polarity complex component)
- CXCL8 (C-X-C motif chemokine ligand 8)
- HDLBP (high density lipoprotein binding protein)
- PLOD2 (procollagen-lysine,2-oxoglutarate 5-dioxygenase 2)
- ZFC3H1 (zinc finger C3H1-type containing)
- IGF1R (insulin like growth factor 1 receptor)
- IMMP2L (inner mitochondrial membrane peptidase subunit 2)
- TMOD3 (tropomodulin 3)
- TBC1D22A (TBC1 domain family member 22A)
- SH3KBP1 (SH3 domain containing kinase binding protein 1)
- SDC4 (syndecan 4)
- DDX60 (DExD/H-box helicase 60)
- NPEPPS (aminopeptidase puromycin sensitive)
- ANXA2 (annexin A2)
- SLC5A3 (solute carrier family 5 member 3)
- NFAT5 (nuclear factor of activated T cells 5)
- ERN1 (endoplasmic reticulum to nucleus signaling 1)
- NCEH1 (neutral cholesterol ester hydrolase 1)
- STRN3 (striatin 3)
- SBF2 (SET binding factor 2)
- DCBLD2 (discoidin, CUB and LCCL domain containing 2)
- DLG1 (discs large MAGUK scaffold protein 1)
- ELL2 (elongation factor for RNA polymerase II 2)
- DDX17 (DEAD-box helicase 17)
- RPS16 (ribosomal protein S16)
- VPS13B (vacuolar protein sorting 13 homolog B)
- NKD1 (NKD inhibitor of Wnt signaling pathway 1)
- RRBP1 (ribosome binding protein 1)
- BCAR3 (BCAR3 adaptor protein, NSP family member)
- PARD3 (par-3 family cell polarity regulator)
- ANXA11 (annexin A11)
- ARIH1 (ariadne RBR E3 ubiquitin protein ligase 1)
- FNDC3B (fibronectin type III domain containing 3B)
- RBM47 (RNA binding motif protein 47)
- ABI1 (abl interactor 1)
- SEPTIN9 (septin 9)
- KRT17 (keratin 17)
- SEC31A (SEC31 homolog A, COPII component)
- ST14 (ST14 transmembrane serine protease matriptase)
- PDLIM5 (PDZ and LIM domain 5)
- APP (amyloid beta precursor protein)
- OGA (O-GlcNAcase)

Decreased expression (100):
- IGF2 (insulin like growth factor 2)
- ERO1A (endoplasmic reticulum oxidoreductase 1 alpha)
- ARID4B (AT-rich interaction domain 4B)
- RBPJ (recombination signal binding protein for immunoglobulin kappa J region)
- SLK (STE20 like kinase)
- FBXW7 (F-box and WD repeat domain containing 7)
- CD55 (CD55 molecule (Cromer blood group))
- USP3 (ubiquitin specific peptidase 3)
- PHF3 (PHD finger protein 3)
- FDPS (farnesyl diphosphate synthase)
- GPCPD1 (glycerophosphocholine phosphodiesterase 1)
- NAV2 (neuron navigator 2)
- MINDY2 (MINDY lysine 48 deubiquitinase 2)
- CDYL (chromodomain Y like)
- NUP58 (nucleoporin 58)
- ELF2 (E74 like ETS transcription factor 2)
- PDIA3 (protein disulfide isomerase family A member 3)
- PARP4 (poly(ADP-ribose) polymerase family member 4)
- LCORL (ligand dependent nuclear receptor corepressor like)
- MBD5 (methyl-CpG binding domain protein 5)
- S100A8 (S100 calcium binding protein A8)
- MAN1A1 (mannosidase alpha class 1A member 1)
- SSBP2 (single stranded DNA binding protein 2)
- EGR1 (early growth response 1)
- FHIP1A (FHF complex subunit HOOK interacting protein 1A)
- ZCCHC7 (zinc finger CCHC-type containing 7)
- CLDN7 (claudin 7)
- NDRG1 (N-myc downstream regulated 1)
- RIOK3 (RIO kinase 3)
- MIS18BP1 (MIS18 binding protein 1)
- EIF2AK2 (eukaryotic translation initiation factor 2 alpha kinase 2)
- SCD (stearoyl-CoA desaturase)
- PRRC2B (proline rich coiled-coil 2B)
- ARL5B (ARF like GTPase 5B)
- TMEM131 (transmembrane protein 131)
- RAPGEF1 (Rap guanine nucleotide exchange factor 1)
- ITCH (itchy E3 ubiquitin protein ligase)
- HMGXB3 (HMG-box containing 3)
- EGFR (epidermal growth factor receptor)
- ADAM17 (ADAM metallopeptidase domain 17)
- AP3B1 (adaptor related protein complex 3 subunit beta 1)
- H3-3B (H3.3 histone B)
- CENPF (centromere protein F)
- FNBP1L (formin binding protein 1 like)
- KDM3A (lysine demethylase 3A)
- PRKCI (protein kinase C iota)
- SLC25A36 (solute carrier family 25 member 36)
- TANC1 (tetratricopeptide repeat, ankyrin repeat and coiled-coil containing 1)
- GLG1 (golgi glycoprotein 1)
- RAB6A (RAB6A, member RAS oncogene family)
- USP32 (ubiquitin specific peptidase 32)
- HOOK2 (hook microtubule tethering protein 2)
- ANLN (anillin, actin binding protein)
- P4HA1 (prolyl 4-hydroxylase subunit alpha 1)
- PDPK1 (3-phosphoinositide dependent protein kinase 1)
- MMAB (metabolism of cobalamin associated B)
- ATXN2 (ataxin 2)
- SLMAP (sarcolemma associated protein)
- QKI (QKI, KH domain containing RNA binding)
- SPATS2L (spermatogenesis associated serine rich 2 like)
- TRA2A (transformer 2 alpha homolog)
- TRPC4AP (transient receptor potential cation channel subfamily C member 4 associated protein)
- HMGCS1 (3-hydroxy-3-methylglutaryl-CoA synthase 1)
- FXR1 (FMR1 autosomal homolog 1)
- ZNF292 (zinc finger protein 292)
- CPNE8 (copine 8)
- SOS2 (SOS Ras/Rho guanine nucleotide exchange factor 2)
- LIFR (LIF receptor subunit alpha)
- SUCO (SUN domain containing ossification factor)
- SLC38A1 (solute carrier family 38 member 1)
- OSBPL8 (oxysterol binding protein like 8)
- RAB18 (RAB18, member RAS oncogene family)
- AGTPBP1 (ATP/GTP binding carboxypeptidase 1)
- TBL1XR1 (TBL1X/Y related 1)
- MCU (mitochondrial calcium uniporter)
- ANKRD10 (ankyrin repeat domain 10)
- TM4SF1 (transmembrane 4 L six family member 1)
- TENT2 (terminal nucleotidyltransferase 2)
- TCF7L2 (transcription factor 7 like 2)
- UBE2G1 (ubiquitin conjugating enzyme E2 G1)
- S100A10 (S100 calcium binding protein A10)
- ITPKC (inositol-trisphosphate 3-kinase C)
- TM9SF2 (transmembrane 9 superfamily member 2)
- PABPC1 (poly(A) binding protein cytoplasmic 1)
- ITFG1 (integrin alpha FG-GAP repeat containing 1)
- GNPDA1 (glucosamine-6-phosphate deaminase 1)
- NOCT (nocturnin)
- MKLN1 (muskelin 1)
- REV3L (REV3 like, DNA directed polymerase zeta catalytic subunit)
- ECD (ecdysoneless cell cycle regulator)
- ZBTB10 (zinc finger and BTB domain containing 10)
- PMM2 (phosphomannomutase 2)
- CFDP1 (chromatin remodeling protein CFDP1)
- PLAU (plasminogen activator, urokinase)
- SYNCRIP (synaptotagmin binding cytoplasmic RNA interacting protein)
- SP100 (SP100 nuclear body protein)
- STT3B (STT3 oligosaccharyltransferase complex catalytic subunit B)
- TNKS (tankyrase)
- CHD9 (chromodomain helicase DNA binding protein 9)
- CTDSPL2 (CTD small phosphatase like 2)
